Organism: Homo sapiens
Source: Enrichr library L1000 Kinase and GPCR Perturbations
Set type: genes differentially expressed after knockdown, knockout, mutation or overexpression of the named gene
Resource: https://clue.io/

Up-regulated or higher (300):
USE1, AGA, AIFM1, MNAT1, FLRT1, CD247, GPATCH1, KIR3DX1, ANKRD1, MC2R, PRKAA2, CNTLN, OR2B2, OPRM1, MMP19, SLC66A3, TNFRSF9, STAG3L4, MS4A5, DTWD1, SIL1, KIR2DS2, PRPF3, ANTXR1, ENTREP3,
TIAM2, PTPRJ, THTPA, RBKS, SLC35H1, SEMA7A, LCOR, MAMLD1, CYP3A4, TYW2, IKZF1, DRP2, AGPAT2, TNK1, KIR3DL3, DEFB4A, NSUN7, CAMTA1, GYS2, FBXL4, TAAR3P, DIAPH2-AS1, TPH1, LOC51145, MED31,
TSPO, DGCR11, TAAR5, WWP2, GPR45, ARHGAP33, GFM1, STK3, RXRA, ACTR10, FGF12, BSN, PPM1A, IKZF4, SCN10A, ADH6, UCKL1, CSN3, RING1, SIRT6, TAF2, UQCRFS1, HERC4, ESRRB, OVOL2,
RPS8, SETDB1, TIMM8A, TMEM212, IFNA6, GZMK, LAS1L, CCT3, CNKSR2, TNR, TARS1, LOC100507619, ZMYM3, USP21, ZMIZ1, CCL16, PDCD5, NLE1, EPHA3, SUMO4, DLG4, ITGAX, CTAGE1, DUS1L, MAGOH2P,
RHPN1-AS1, PRKAR2B, ITGA3, GABRA3, RPL13, AKIRIN2-AS1, HS3ST3B1, PTPRT, GNG7, MIER2, MOK, LUZP4, KIR2DS5, GRIK2, TAF1B, GOLGA8A, CCN3, PKP4, NR6A1, PPP1R26, AARSD1, NCSTN, KIR2DL5A, KIF20B, CBR4,
FAXDC2, PKN2, SUGCT, LRRC23, PIGL, SSX3, TRAV8-3, LARS1, PIN1, PDE1C, SH3TC2, PPP1R10, HOXA5, TALDO1, C6, RPL28, ARHGEF11, CARS1, ZNF75D, ERICH1, F2RL1, TUBB4A, NXPH4, RASSF9, CLTA,
PILRB, PPCDC, PRDM1, CDK16, PDE1B, VGLL3, C14orf93, MAPKBP1, KLK1, SEC13, RAD51B, ACR, KDM5C, LRFN3, NCKAP1L, ASL, CNDP2, WNT16, SDHAP1, OCRL, IRS4, MNX1, ALDH1L1, ZSCAN16, SMCO4,
BCL2L14, GRM1, ZNF580, HOXD3, POU4F2, TMEM147, ITPA, CXCR5, SPINT3, EDN2, CHTOP, CRADD, MTSS2, PSG2, KRTAP1-1, MAN2C1, BCAN, BCKDHB, TYMP, ANKH, EZH1, GAD2, DFFB, NDUFAF5, DKFZP434C153,
DOCK5, PLPP2, AUH, TMEM156, SSTR2, C1orf216, C22orf46P, FOXO3, AOX1, ATP2B3, CREB3L1, HSPBP1, PPP3CB, RRP8, EML2, DAB1, HLA-C, GRB10, NR0B1, ZNF473, PEX11A, KRTAP5-9, CLDN16, ACTR3B, NAA35,
MMP25, FAM86C1P, LOC100131825, NELL1, FSTL4, NRG2, SULT2A1, CHPF, OR7C2, UPK3B, REXO4, VAMP2, CYP2A7P1, MTHFD2, AFF2, PAPOLA, SLC25A28, DNPH1, RNF208, SLC29A2, USP29, OR1A1, GPR107, TRIM15, SLC38A10,
SMYD3, DHX16, ETV6, KRT17, MARS1, PEX10, TNIP2, ZNF613, RPL37, PSG1, KLF13, SLCO5A1, GPSM3, ACKR5, NDUFS2, TBCB, SRGAP3, MPP3, CRLF2, RPS17, FBL, RNF122, CYP2C19, KRT83, PARK7,
EIF2B5, EFL1, USP6, CABP5, HSPA1L, EXOSC5, ITIH3, OPCML, NHLRC2, PIN4, NCKIPSD, CLEC1B, IL33R, KYAT1, AMZ2, MYC, TXLNG, BMP8B, TGFBRAP1, KLF5, OPTN, MZF1, HECW1, ZNF236, TAS2R14

Down-regulated or lower (300):
ACVR1, AGGF1, AGPAT5, AHI1, AIRE, ANKRD2, AP1S2, AP4M1, ARID3A, ARPIN, ARR3, ARSL, ATAD2B, ATP6AP1, C12orf43, C5orf22, CABP2, CACNB1, CALM1, CAMK2G, CAMK4, CAND1, CASP10, CCDC82, CCL2,
CCL27, CCR10, CD101, CD28, CD300C, CDKN2B, CDON, CELSR1, CEP68, CERT1, CFAP298, CFLAR, CHFR, CHIA, CLN5, CLN8, CNIH3, CNOT2, COL11A2, CPM, CREB3L2, CRKL, CZIB, DCHS2, DEDD,
DGCR8, DLG5, DNAJA4, DNAJB1, DNAJC13, DND1, DOT1L, DPF1, DPY19L1P1, DRD4, DYNC1LI2, EDIL3, EEF1A1, EGF, EIF4EBP2, ELP5, ELP6, ERMAP, EXOSC2, FASLG, FBXL18, FBXO42, FBXW10B, FCF1, FDPS,
FHL2, FOXH1, FRMD4B, GALR2, GIT2, GJA8, GLI1, GLIPR1, GLRX3, GNAS, GPN2, GPR176, GPR32, GSTT1, H3-3B, HAP1, HELLS, HIPK1, HPX, HSD17B1, HSF1, HTR3B, ICOSLG, IFT25, IGF2-AS,
IGLV6-57, IL18, IL23A, IL6R, ITGA2, ITGA7, JAM2, KAT6B, KAT8, KCNA3, KCNAB3, KCNC4, KCNG1, KLF6, KLK15, KPNA6, KRT31, KRT35, KRT8P12, LAMA4, LEMD3, LHX5, LIMK1, LLPH, LOC100129648,
LOC100287590, LOC100288594, MACROH2A2, MAG, MAGI2, MAST2, MCUR1, MED17, MIOS, MMP24, MORF4L1, MTMR12, MTMR3, MYH7B, MYO10, NCS1, NFATC2IP, NFYA, NMRK2, NMT1, NOL10, NPY2R, NR2C1, NRP2, NTM,
NTSR2, NUBP1, NUP214, OCA2, OR10C1, OR12D2, OR7E19P, OTUD7B, OVOL1, P3H1, PACRG, PBOV1, PBRM1, PCDH1, PCDHA10, PCDHGA11, PGAP6, PI4KA, PIGC, PISD, PITX2, PIWIL2, PKDREJ, PLEKHB2, PLEKHH3,
PLTP, PMCH, POFUT2, POLD1, POLR3D, POU3F3, POU5F1P3, POU6F2, PPFIA2, PPID, PPP1R12A, PPP2CB, PPT1, PRCP, PRELP, PRKAA1, PRKAR2A, PSMA5, PSMC5, PTCD3, PTCH2, PTGES3, PTPN12, PTPN3, PTPRCAP,
RAB11B, RACGAP1, RAD54L, RALY, RBBP9, RFWD3, RFX1, RGR, RGSL1, RHOC, RIPK1, RNF10, RNF103, RNF25, RNF7, RPL19, RPL3L, RPN1, RPP14, RPS13, RPS18, RPS24, RTN4, RUNX1, RYK,
SAMD4A, SBSPON, SEC22B, SEC24B, SERINC1, SERPINA7, SFTPC, SLC2A4RG, SLC5A4, SLC5A6, SLC61A1, SLC9A2, SMA4, SMARCC2, SMO, SNRPB2, SORBS1, SPAG7, SPHK2, SPIN1, SPRYD7, SPTLC1, ST13, ST8SIA2, STAM2,
STK4, STX3, SYN3, SYT17, TBC1D22B, TBL1Y, TBX2, TBX4, TEDAR, TEDC2, TGM2, THUMPD1, TIMM23, TLX2, TNFRSF10C, TNFRSF10D, TRBV10-2, TRIM9, TSPAN5, TSPY1, TUBA1B, TUBA1C, TXNDC9, UBE2D1, UBE2D3,
UBE2I, UBE2L3, UEVLD, USP13, UTP18, VSIG10, VSX1, WSB2, YWHAE, ZBTB1, ZBTB43, ZC3H7B, ZDHHC11, ZDHHC17, ZFY, ZNF221, ZNF24, ZNF335, ZNF35, ZNF43, ZNF432, ZNF460, ZNF576, ZNF652, ZNF7

Gene set: VIPR1 knockdown 96h HT29
